Set: SERPINF1
Species: Homo sapiens
Database: Harmonizome dataset LINCS L1000 CMAP CRISPR Knockout Consensus Signatures
Description: serpin peptidase inhibitor, clade F (alpha-2 antiplasmin, pigment epithelium derived factor), member 1. The protein encoded by this gene is a member of the serpin family, although it does not display the serine protease inhibitory activity shown by many of the other serpin family members. The encoded protein is secreted and strongly inhibits angiogenesis. In addition, this protein is a neurotrophic factor involved in neuronal differentiation in retinoblastoma cells.[provided by RefSeq, Mar 2011] (NCBI Entrez Gene Database, 5176)
Link: https://ncbi.nlm.nih.gov/gene/5176
Set type: gene perturbation
Association: gene-gene associations by differential expression of gene A following perturbation of gene B
Measurement: gene expression by L1000 assay

Increased expression (249):
USP7, RPS4Y1, TFF3, RNASE1, AKR7A2, PIR, PCK1, EIF1AY, KDM5D, SAMSN1, COLEC12, FGL2, UGT2B17, CLCA1, ENO2, RNASE6, FCGBP, TOX3, S100A9, EPHB2, ADH1B, FABP1, ADAMDEC1, CD36, FABP4,
LGR5, TMEM14A, NTS, MS4A4A, AGTR1, DLGAP5, TMEM106C, LGALS4, PRKAR2B, RAPSN, EMP2, SERPINF1, CD14, EMP3, PDGFRA, KIF20A, PLPP3, EFNB2, SCD, SRGN, CD163, NETO2, AKR7A3, SLC26A2, PMP22,
FCGR2B, TMEM176B, VSIG4, ANG, ITM2A, C1QB, ADH1C, KIF1B, DDX3Y, PLAT, CHI3L1, SDC2, PLA2G2A, EPHX2, TIMM22, FZD5, CD320, FCER1G, SATB2, ACTL6A, HMGCS2, MUC2, TYROBP, KRT20, RGS1,
CCR1, FLOT1, ECI2, IL7R, POLE2, GLOD4, BIRC5, CCNA2, UGT2B15, MFHAS1, GSTA4, FASN, PBK, PLBD1, INSIG1, LAMA4, CCNB1, MS4A6A, HNMT, LCP2, C1QA, FOXM1, COL3A1, ACKR3, ARB2A,
SEPTIN10, GAL, MAOA, PSRC1, APOC2, CYB5A, TFAM, TSPAN12, MRPS30, ITGB2, ALDH1A2, LCP1, FCER2, NINJ2, FOXF1, GIMAP6, TMSB15A, SERPINE2, RHOBTB3, SYNGR3, CHP2, HMGN5, IQGAP2, LSM4, RPA3,
ALDH3A2, HSD17B8, CCL13, LEPR, GPR183, CFHR2, SPARCL1, AGAP1, HMGB3, FBLN1, CXCL3, DDHD2, PID1, FXYD6, PLCB3, PRC1, ZG16, DCXR, PTPRN2, MDFIC, RXRA, BASP1, CEBPA, PDGFRL, LOX,
DEK, NUCKS1, SLIT2, TDO2, SREBF1, SLC37A4, OIP5, FADS1, MMP1, RNF43, HP, DPYD, SIVA1, KIF14, REG3A, PRDX4, TPSAB1, INSM1, IPO9, PMEL, FST, SELENBP1, SLC4A4, PHGDH, BCAT2,
GPATCH8, IL7, BCHE, PFKL, ACOT13, GUCA2A, AP1S2, SLAMF7, CDKN3, RARRES2, MEP1A, SLC16A1, PIMREG, VIL1, MTA1, KRAS, AK4, MECOM, TMEM176A, PSMD10, AKR1C4, CCL4, CD84, CDKN2C, CBX1,
ANXA5, HMGB2, IFRD2, ITGAM, HEPH, CCDC92, ACOT7, TYR, VKORC1, MARCKS, GALNT10, HPR, NEFH, CYBB, BMI1, SEMA6A, ARMC8, CD209, TRMT5, HSD11B2, CENPX, ACYP1, AGR2, FCGR3B, CD177,
C2CD5, FGFR3, PPARG, VAMP3, CPQ, L1TD1, CD2, CASP1, EPS8L3, LBR, MTHFD1, TMEM168, RTN3, GBA1LP, NAXD, PNMA1, ITGB3BP, KIFAP3, AQP9, NVL, MAFB, CTSK, MCTP1, LIG1

Decreased expression (249):
TACSTD2, GNAS, TFPI2, DKK1, XIC, KRT7, IFI27, KCNJ16, CRYAB, MMP7, MKNK2, HSPB8, PLK2, AMIGO2, KRT14, DLK1, DEFB1, CDKN1A, SPRR3, RRAGD, PROM1, ZBED2, TNFRSF10B, ARMCX3, TGFA,
HSPA1A, LAMC2, KLK10, PRPF4, EHD3, MYBPC1, MT1F, FLRT3, CADM1, MX1, EIF5A, ATF3, NLRP2, SLC6A14, KRT17, GPX7, GABRP, RPS27L, CX3CL1, RFTN1, DHRS2, KRT19, MSLN, ISG20, TAP1,
MXRA7, HSPH1, SIK1, SGK1, TM9SF3, SIRT3, CLDN10, RELB, DEPTOR, CXCL8, ISG15, AMOTL2, TRIM22, MAP1LC3B, HERC6, OSBPL10, TNNC1, SLC2A5, IFIT1, HSPA8, SLC34A2, ANXA1, PSMB8, TIMP1, MCL1,
GOLGA8A, KRT13, SVIL, SLC30A1, PDZK1IP1, SPOCK1, RAB29, FHL2, CAPN3, GALNT3, PTHLH, PTGDS, TFAP2C, ZNF512B, AREG, PTK2, TMEM243, MXRA5, TRAM1, HLA-B, GEM, LY75, MET, WWC1, KLHL41,
MT1H, EIF2S3, RND3, TNFSF10, YPEL5, ZYX, DKK3, SLPI, SAMD4A, CD79B, IFIT3, MT1G, ATP5F1E, ZNF185, VAMP8, GPRC5A, SC5D, HMOX1, RPS26, LGALS3, ACAA1, VTCN1, PERP, ECM1, PLAUR,
TNKS2, PDGFC, MT1E, NIBAN1, MT1HL1, MYOF, GSTP1, LY6E, MT2A, CYB5R2, EIF5, PLIN2, PPP1R15A, NEU1, KRT23, TPD52L1, ADGRG6, MYL2, EPHA2, CFI, ID1, LGALS3BP, FLT3, VLDLR, HGF,
GABARAPL1, VPREB1, DDIT3, EEF1D, SCEL, BAX, OAS2, MYBL1, CD200, MYOZ2, OSBPL2, MT1X, SAT1, CYTL1, INPP4B, BTG2, KCNJ15, GALNT14, MYL1, IRF7, SP110, CD55, KRT18, RIPK2, PRNP,
TM4SF1, CCN2, H1-0, KRT5, FRMD4B, TENT5A, TBX3, ALOX5, MSMB, DENND3, DRAM1, MYL6B, ARHGAP29, MUC16, SORL1, LBH, DNAJB9, ARPC3, DLST, ACTA1, PXDC1, NT5E, SERPINA1, NT5C2, SLCO3A1,
IGF2BP2, PNMA8A, FGD6, THBS2, SDC4, R3HDM4, MAP3K7CL, AQP3, MAMLD1, EIF2S2, IFI6, ELF1, KAZN, SLC16A4, CDH3, CNOT4, AQP1, PELI1, ANK3, PLLP, WDR45, PSAP, TESC, ARMCX1, ABAT,
SPIB, PPP1R16B, EGR1, TRAF4, NR3C1, ZNF721, NKX2-1, PABPC4, PARP12, PLAAT4, APOL1, RNF125, HMGN3, SEL1L3, CYP27B1, FOLR1, CKMT2, SLC35F2, LDB3, MRPL33, SLC31A2, INAVA, SLC7A5, CKM
